Organism: Homo sapiens
Source: Enrichr
Each entry lists gene signatures collected for Huntington's disease research.

LMLN, ANKRD29, POLR3G, LYPLA1 (Genes Down-Regulated In Human Asymptomatic HD BA9 Vs Control GSE129473)
H2AZ1, MEG8, COL11A1, CORO6, MEG3 (Genes Down-Regulated In Medulla Of 18 Week Old WT Mice Vs Atxn 1 154Q/2Q Mice Both Treated With Vehicle GSE114674)
SLC45A3, ENPP1, GPR101, SFMBT2, OTUD7B, WT1, TMEM163, EXPH5 (Genes Up-Regulated In Expression In 24 Mon YAC128 HD Mice GSE18551)
OLFM2, GNG4, NTSR1, NFYA, CIRBP, SCN9A, PRNP, CAMK2N2 (Genes Up-Regulated In Expression In Hippocampus Of 10 Wk N171-82Q HD Mice GSE44306)
LATS2, LRATD2, RFX4, GABRG1, OPRK1 (Genes Up-Regulated In HD Grade 2 Markers In Human Cerebellum (HG-U133B) GSE3790)
AQP1, BBOX1, AQP4, S100A8, ZBTB16, CD44, ETNPPL (Genes Up-Regulated In HD Markers In Human Cerebellum (HG-U133B) E-AFMX-6)
C1QTNF3, SOX6, COL4A3, PFKFB1 (Genes Up-Regulated In Myotonic Dystrophy 1 Vs Non-Myotonic Dystrophy Markers In Human Skeletal Muscle GSE48828)
MMP14, SPIRE2, SARNP, CCDC69, PPARD, UBN1 (Genes Up-Regulated In Myotonic Dystrophy 2 Markes In Human Hippocampus GSE68890)
CYP2C18, CYP2C19, CYP2C9, S100A11, BMP2 (Genes Up-Regulated In NES-Q28 Vs NLS-Q28 Changed Genes In PC12 Cells GSE26933)
SLC44A5, MARCKS, SNCA, SYNPR, NECAB1 (Genes Up-Regulated In Cerebellum Of 5 Week Old Atxn1[154Q/2Q] Vs WT GSE122099)
CST3, APOE, GPRASP1, AHI1, MDH1 (Genes Up-Regulated In dSPNs Of HdhQ111 Vs HdhQ20 PMID32681824)
PMS1, MLH1, BRIP1, MSH2, NBN, MSH3, MSH6, PMS2 (Interstrand Crosslinking Step 1: DNA Interstrand Crosslink Recognition (Mismatch Repair Proteins) CHDI110)
DDB2, CETN2, RAD23B, XPC, RAD23A, DDB1 (Interstrand Crosslinking Step 1: DNA Interstrand Crosslink Recognition (Nucleotide Excision Repair Proteins) CHDI110)
BLM, TOP3A, RMI2, RPA1, RMI1 (Interstrand Crosslinking Step 2: Fanconi Anemia Signalling Of Crosslink Damage (BLM Complex) CHDI110)
LIG4, PRKDC, POLM, XRCC6, PNKP, XRCC4, XRCC5 (Interstrand Crosslinking: Non-Homologous End Joining CHDI110)
FOS, RND3, GALNTL6, BDNF, ARC, RCAN2 (Markers Absent From L2 Ngb Glutamatergic Neurons PMID26727548)
GALNTL6, TAFA1, ETV1, CRYM, HSD11B1 (Markers Absent From L5 Uma Glutamatergic Neurons PMID26727548)
SLC30A3, C1QL3, PTER, IGSF3, SULF2 (Markers Absent From L6a Mg Glutamatergic Neurons PMID26727548)
RPP25, RGS4, ARHGEF3, CNR1, ETV1, SATB1, GRIK1 (Markers Absent From Pvalb Cpne5 GABAergic Neurons PMID26727548)
ZCCHC12, ZCCHC18, ETV1, TAC1, SNCA, KIRREL3 (Markers Absent From Pvalb Wt1 GABAergic Neurons PMID26727548)
TFAP2D, LMX1B, CTXN3, GABRA6, SLC17A8, C1QL4, UTS2B, CPXM2 (Markers Of Short Insular Gyri In Insula PMID22996553)
LYPD8, C1QL3, SIX3, KCTD4, NMU, CLSPN, C1QL4, NPY (Markers Of Subcuneiform Nucleus In Mesencephalon PMID22996553)
DGKB, ADAMTS2, MATN2, OTOF, FST, CDH13 (Markers Present In L2 Ngb Glutamatergic Neurons PMID26727548)
DGKB, PALMD, ENPP2, RGS8, WFS1, OTOF, STARD8, INHBA (Markers Present In L2/3 Ptgs2 Glutamatergic Neurons PMID26727548)
LMO3, PDE1A, RORB, SPARCL1, WHRN, INHBA, RSPO1 (Markers Present In L4 Ctxn3 Glutamatergic Neurons PMID26727548)
RORB, TMEM215, WHRN, RSPO1, ENDOU (Markers Present In L4 Scnn1a Glutamatergic Neurons PMID26727548)
MAN1A1, HHATL, MYL4, ITGA7, ARHGAP25 (Markers Present In L5 Uma Glutamatergic Neurons PMID26727548)
MYL4, ALDOC, IL1RAPL2, FOXO1, ARHGAP25, DEPTOR (Markers Present In L5a Batf3 Glutamatergic Neurons PMID26727548)
CPNE2, MYL4, NNAT, IL1RAPL2, SYT17, ARHGAP25, DEPTOR (Markers Present In L5a Pde1c Glutamatergic Neurons PMID26727548)
PACSIN2, MYL4, IL1RAPL2, TMEM91, DEPTOR, WHRN, HSD11B1 (Markers Present In L5a Tcerg1l Glutamatergic Neurons PMID26727548)
COL6A1, QRFPR, CTXN3, MAN1A1, LRATD2, SYT17, CRYM (Markers Present In L5b Cdh13 Glutamatergic Neurons PMID26727548)
KLK8, PLAC9, LRATD2, NGB, CHRNB3, SCML2, DDIT4L (Markers Present In L5b Chrna6 Glutamatergic Neurons PMID26727548)
CTXN3, RPRM, FOXP2, LY6D, IFITM1, IFITM3, CRYM, IFITM2 (Markers Present In L6a Mg Glutamatergic Neurons PMID26727548)
RPRM, FOXP2, GABRA5, PLEKHB1, CRYM, SLC6A11 (Markers Present In L6a Sla Glutamatergic Neurons PMID26727548)
PTPRK, PRSS22, IL1RAPL2, TRAIP, FST (Markers Present In L6a Syt17 Glutamatergic Neurons PMID26727548)
CALCA, TH, FXYD6, FXYD6P3, TAC1, NELL1 (Markers Present In Pvalb Gpx3 GABAergic Neurons PMID26727548)
AKR1C1, AKR1C2, AKR1C3, AKR1C4, GPX3, TAC1, NTF3, LRRC61 (Markers Present In Pvalb Rspo2 GABAergic Neurons PMID26727548)
TPBG, CALN1, THSD7A, CALB1, IL1RAPL2, TAC1, COL25A1 (Markers Present In Pvalb Tacr3 GABAergic Neurons PMID26727548)
RASL11A, COL14A1, SLN, NPY, CD34 (Markers Present In Smad3 GABAergic Neurons PMID26727548)
RASL11A, ANO3, TIMP3, KCNS3, FPGT-TNNI3K, TNNI3K, BDNF, ADAMTS18 (Markers Present In Sst Cbln4 GABAergic Neurons PMID26727548)

Collection: HDSigDB Human 2021
